# Ikzf4 KO mouse GSE40273 sample 1061

Organism: Mus musculus
Source: Enrichr library Gene Perturbations from GEO
Set type: genes differentially expressed after knockdown, knockout, mutation or overexpression of the named gene
Resource: http://www.ncbi.nlm.nih.gov/geo/

Up-regulated or higher (236):
2210016L21Rik, 4930527J03Rik, Abcg1, Actg1, Actr1a, AI467606, Akr1b1, Aldoa, Arl2bp, Atp5f1a, Atp5f1d, Atp5mc2, Atp6-ps, Atp6v0c, AY036118, B2m, Banf1, Btf3, Ca1, Calm1, Calm3, Ccr7, Cct2, Cct4, Cd164,
Cd2, Cd37, Cd5, Cd52, Cd9, Cdk4, Cfl1, Cnbp, Coro1a, Coro1b, Cotl1, Csnk1g2, Ctsd, Dazap2, Dnajb1, Dtx1, Dusp1, Eif5a, Elob, Emp3, Eno1b, Ephx1, Fau, Fis1, Gapdh,
Gimap6, Gm10481, Gm12070, Gm12191, Gm15466, Gm2a, Gm5177, Gm5424, Gm5523, Gm5766, Gm6402, Gm6981, Gm8580, Gpi1, Grcc10, H1f5, H2-Q6, H2-Q8, H2ac10, H2ac18, H2ac19, H2ac21, H2ac23, H2ac7, H2bc13,
H3c10, H3c11, H3c13, H3c14, H3c2, H3c3, H3c6, H3f3b, H4c1, H4c14, H4c2, H4c4, H4c6, H4c9, Herpud1, HIST1H2AP, Hmga1, Hmgn2, Hnrnpa1l2-ps2, Hnrnpf, Hsp90ab1, Ifngr1, Igbp1, Ikzf1, Il21r,
Il2rb, Il2rg, Izumo1r, Jund, Klf2, Laptm5, Lfng, Lrrc32, Lsp1, Lyz2, Max, Med10, Mettl23, Mif, Mir684-1, Mrpl52, mt-Co2, Psap, Mtmr12, Mxd1, Myl12b, Necap2, Nfkbia, Npm1, Nr4a1,
Ntan1, Nutf2, Otulinl, P2ry10, Pisd-ps2, Pisd-ps3, Ppp1ca, Prelid1, Prkab1, Psenen, Psme1, Ptbp1, Ptma, Ptprcap, Puf60, Rabac1, Rac2, Rap1b, Rhog, Rmrp, Rn18s, Rn28s1, Rn7sk, Rnasek, Rpl11,
Rpl17, Rpl18, Rpl18a, Rpl19, Rpl21, Rpl23, Rpl24, Rpl27, Rpl27a, Rpl28, Rpl29, Rpl3, Rpl32l, Rpl35, Rpl36, Rpl37, Rpl38, Rpl7a, Rpl8, Rpl9, Rprl1, Rprl2, Rprl3, Rps10, Rps11,
Rps15, Rps16-ps2, Rps18, Rps24, Rps26, Rps27rt, Rps3, Rps3a1, Rps4x, Rps9, S100a10, S100a11, Sat1, Scamp3, Sell, Serinc1, Sh3bgrl3, Slc15a2, Slc2a3, Slc35e1, Slc3a2, Slc50a1, Smpdl3a, Snord14d, Snord14e,
Snord32a, Snord35b, Snord57, Snrpe, Spcs2, Spint2, Sqstm1, Srgn, Ss18, Sumo2, Taf10, Tagap, Tbca, Tcf7, Tgif1, Thy1, Tle5, Tmem59, Tmsb4x, Tnfaip3, Tnfrsf18, Tnfrsf4, Trmt112, Tuba1a, Ubac2,
Ubb-ps, Ubc, Ube2i, Ube2n, Uba52, Ubl5, Vps28, Wsb1, Xtbd1, Ywhaz, Zfp36l1

Down-regulated or lower (364):
Scarna17, Snord47, Ripor2, Irgm1, Tap1, Nsd3, Cmtr1, Smg1, Kmt2a, Gmfb, Cd48, Stk4, Hspa5, Glg1, Heca, Huwe1, Mir23b, Gvin2, Arhgap45, ADSS, Ikzf4, Arf6, Smad4, Cmtm6, Pik3r1,
Smchd1, Rbm12b2, Sbf1, Utrn, Snord34, Slfn5, 2610005L07Rik, Dtx3l, Tmem64, Pitpnc1, Tln1, Hnrnpa3, Ifi35, Cert1, Edem1, Rpl31, Tmbim6, Bcl2l11, Tgtp1, Ift80, Nlrc5, Snord61, Gstp1, Zbp1, Hnrnpul2,
Rigi, Hba-a1, Cyth4, Trim12c, Ube2d3, Sf3b1, Tbc1d8, Serinc3, Csk, Sesn1, Mcmbp, Cdc42se2, Rac1, Hbb-bt, Stat1, H2-T22, Clk1, Gbp4, Erbin, Snord33, Rpl23a, Adar, Trp53inp1, Jak1, Gm5431,
Sidt1, Ppp4r2, H2-T24, Treml2, Ube2h, Sfpq, Pds5a, Slc1a5, Srrm2, Mir680-2, Crebrf, Usp18, Samd9l, Hp1bp3, Iqgap1, Rpl4, Btla, Rnu12, Nrip1, Tasp1, Ms4a4b, Sdha, Rps15a, Ogfr, Ddx6,
Satb1, Magt1, Dhx9, Luc7l2, Rps5, Rps29, Gas5, Syncrip, Arl6ip1, Gvin-ps3, Rapgef6, Samhd1, Rpl10, Rps7, Dnajc7, Eif1, Pabpc1, Arid5b, Leprotl1, Adamts6, Gm6793, Trim12a, BC005537, Itgb2, 2510039O18Rik,
Son, Smc6, Pum2, Cxcr4, Rbm39, Ahcyl2, Gbp11, Atf7ip, Srcap, Clint1, Nlk, Dcaf7, Mcl1, Idnk, Hbb-b1, Coro2a, Adgre5, Snord49a, Ncoa3, Rpl12, Gm12250, Eef2, Zyg11b, Esyt1, Ifi203,
Ppp6r1, Resf1, Eif4g1, Cnot6l, Arhgef18, Rps21, D17H6S56E-5, Tes, Rplp0, Herc1, Ucp2, Snora34, Dock10, Myb, Kbtbd11, Dgka, Hnrnpu, Parp14, Ms4a6c, Eno1, Rsrp1, Fermt3, Snora23, Hectd1, Nup153,
Klhl24, Cd2ap, Rps6, Snord15b, Actb, Hipk1, Rps20, Rpl6, Nsd1, Nup160, Lman2l, Prkch, Ets1, Ep300, AI504432, Helz, Pip4k2a, Caprin1, Itm2a, Rfc5, H2-K1, Adam19, Mtrex, Dennd1c, Krtap5-4,
Kmt2d, Cyld, Ifit1, Trim30a, Ifi27l2a, Pfn1, Calr, Rnf213, Washc4, Rpl41, Apobec3, Gpr183, Ly9, Rb1, Snord3a, Snord16a, Rtp4, Mycbp2, Cltc, Gvin1, Ifi209, Prpf8, Dock8, Inpp4b, Gimap4,
Med12, Snord15a, Serp1, Fos, Tasor, Txnip, Chd3, Snord82, Pnisr, Ly6c1, Tcf20, Luc7l3, Igflr1, Pak2, Dicer1, Rab5c, Actr2, Zfc3h1, Il4ra, Kmt2c, Myh9, Tpt1, Snord49b, Gm14326, Snord104,
Gpr83, Trim14, Crim1, Marf1, Rpl13a, Ddit4, H2-Q7, Mir142, Ap2m1, Srrt, Gpr65, Fryl, Snord118, Ddx17, Cnot1, Stat2, Ptprc, Actr3, Fubp1, Ube2d2a, Mtmr6, Gatad2b, Smc4, Snora16a, Calm2,
Pdcd4, Rab27a, Sesn3, Or5d44, Ddx3y, Shisa5, Bcl11b, Malat1, Cdc42, B230219D22Rik, Ddx60, Nipbl, Cd47, Mbd2, Irf7, Pnrc2, Srpk1, Zmym5, Ythdf3, Gimap7, Cd96, Dhx15, Arfgef1, Sar1b, Herc6,
Rsbn1l, Gbp7, Rnu2-10, Ldb1, Snord73b, Arid1a, Cox20, Prkcq, Rps15a-ps6, Myc, BC005685, Slfn2, Gbp9, Ncor1, Ogt, Snord55, Snora3, Birc6, Tram1, Papola, Slfn1, Cytip, Crlf3, Ppp2r5a, Ifi213,
Mlxip, Trpv2, Pik3ip1, Rnf114, Etnk1, Ms4a6b, Fyn, Rbm45, Trip12, Rack1, Tspan32, Snord22, Akap8, Ikzf2, Prrc2c, Hivep2, Usp3, Mir703, Atp2b1, Mbnl1, Arpc5, N4bp1, Ssb, Eef1a1, Srsf5,
Itga4, Rny3, Dync1h1, Mtmr3, Pan3, 9930111J21Rik2, Ccnd2, Thrap3, Crebbp, Ptp4a2, Selenow, Ctla4, Il7r, Macf1

Study: GSE40273
